Organism: Homo sapiens
Source: Enrichr library L1000 Kinase and GPCR Perturbations
Set type: genes differentially expressed after knockdown, knockout, mutation or overexpression of the named gene
Resource: https://clue.io/

Up-regulated or higher (300):
RGS12, ERC1, ASMT, IFNA2, GPR135, ULK4, ZNF493, TCL6, UBE2Q1, TSGA10, ZNF440, LOC389906, ITGB1, DNAI4, LARGE1, CEP162, FAM110D, NAA60, RXFP3, SPATA31F2P, TLL1, CDH9, ZNF80, ZNF749, MAGEB4,
ZNF154, LOC100287590, ZNF214, DYM, FBXO4, URB1, EEA1, PCDHB17P, UCN, PTH, ZNF771, BMP15, ZNF112, SQSTM1, MAGIX, CHRNE, CYP2U1, DDX4, NTN3, NPHP1, DRD3, KCNH1, TAS2R8, MAGEB3, IFNAR1,
MIP, IFNA16, SHANK2, LRP2BP, SYF2, ATF7, DDR1-DT, GH2, GOLGB1, TEF, MLNR, HOXB8, DKFZP434C153, RASSF8, OR1E1, GNGT1, ZNF208, TLE4, LOC1720, DCAF13, RPS20, WIPF2, OR10H2, FAM13C, S100A6,
SLC25A31, NDUFAF5, NIN, SOCS2, RRN3P1, KIAA0509, USP49, ADAM30, GARNL3, SYCE1L, ZNF667, LOC51145, CLEC16A, TTTY2, RAVER2, MAGEC3, PCDHGB6, RAD21L1, MYO3A, ZNF225, AP4E1, OMP, CNTNAP3B, TCF3, SLC35F5,
GOLGA8G, PPIAL4A, MTMR7, RNF17, CSNK1G1, ZNF79, SLC19A4P, PRO2012, ELK4, RAB40A, SPATA6L, GCM2, BTBD7, FLJ13224, CRX, KIF24, RNF32, KLF8, PCDHA6, TRPC5, IQCK, SP3P, ZNF132, TEX12, N4BP2L2-IT2,
CFAP46, MORC1, DAGLA, GRIP1, SIGLEC8, MSH4, LATS1, STAMBPL1, CDY1, C13ORF41, MTMR8, MTHFD2, BPESC1, ZNF355P, JHY, PMS2P4, LRRN2, DNAJC28, LCOR, ZBTB7A, SPATA31C2, MGC4859, ZNF549, WNT1, FCGR1A,
TAPT1, EPPIN, RNMT, MYO7B, CFAP68, CHRNB4, C5AR2, SNX13, TRMT44, GRIK3, SLC25A42, USP27X, ARL4D, CFAP43, DELEC1, KLRA1P, ADAMTS6, BTK, DYRK1A, EXOSC1, ZNF391, LOC100505960, VHL, EIF3F, CYTH2,
EPM2A, PURG, OR2J2, HERC4, MTRF1L, AKIRIN2-AS1, OR2W1, TP63, LOC100127886, PCDH11X, ZNF460, SMG7, CTAGE11P, LINC00837, ADGRV1, CCDC82, PDE3A, OR2H2, SLC34A1, PCDH11Y, AMELX, NLRP3, SLC4A10, ZNF274, KCNK13,
IL21R, TNP2, MIER2, RNF2, IFNA5, SEMA3D, MROH9, DHX34, GLRA3, ADRA1A, RABEP2, FOXB1, NOX3, GIPR, SLC25A30, OR7E24, LPAR4, AAK1, TAS2R4, GPATCH3, ATXN3L, AARS1, LRAT, ZNF674, PPARA,
SMIM2, LOC100130354, UBQLN3, KIAA1549L, HUWE1, PGK2, DOP1A, WNT2B, INTS3, SPICE1, ZNF81, CASP2, OR3A2, DIAPH2-AS1, LOC100287483, GHR, AVPR1A, CREBBP, FOLR3, NEU2, HTR7P1, SENP6, TRMT9B, CEP41, MCF2L2,
ZNF157, CASR, SLC4A5, CCDC30, RBM26, ROS1, GCM1, KRT12, SPRYD7, GTPBP10, SMG7-AS1, CTAGE1, F2RL3, OR2B2, ZNF780B, FN3K, RARS2, SPACA1, PPP4R4, UPK2, PDE6H, GPX5, AGBL3, FAM135A, PIWIL1,
VPS50, USP2, ZNF695, RBMXL2, DGKE, KCNV2, PTPN1, TAS2R9, OR7A10, OR7E87P, ZNF701, ZFY, ACOXL, KNL1, ZNF358, PAPOLB, FAM224A, KCNH6, ZNF471, ARHGAP1, GUCY2F, RAP1GAP, PLA2R1, BAIAP2L2, FOXC2

Down-regulated or lower (300):
MTNR1B, TUB, DLC1, GRM2, KHDC4, KMT2D, NUP88, TP53BP1, CEACAM4, TRPM3, REEP4, PTTG1, PACC1, GNB1L, RLIG1, GRK4, HLA-DOA, IKBKB, H1-6, DUX4L8, MYT1, PRKAR2A, HR, DKFZP434A062, TEX13A,
ARR3, SLC39A2, DPF3, WRAP53, PYCR3, GLE1, VCPIP1, RPS4X, BLTP3B, ART1, DPY19L1, LOC100507619, NUP188, TBX6, KCNQ3, BLVRA, CRKL, TIMELESS, NUP214, PCNA, GET1, MCHR1, LRRC41, PARP1, RPL30,
BTN3A1, SYPL1, DCLK2, CSTF1, ORC5, ICMT, RHEB, RPS3A, PROP1, ASIC2, LPAL2, NUP85, PIMREG, TPSG1, PSG11, FAM153A, RPS29, RPSA, NEUROG1, NUDT13, TTI2, ALX4, CZIB, MAG, NPPA,
FAM66D, MASP1, TYMS, IFNA6, PIGO, PHLDB1, ADM2, RPLP0, RPS18, RSU1, RPL23A, KRT85, MRPL46, LOC100505870, CDC25C, LOC100130741, RPL32, NEUROD4, DUS4L, DAG1, FAM114A2, PGRMC1, PAX3, PRIM1, TPGS2,
PARP2, EIF4EBP1, DNAJC1, MRPL35, ACTR1B, PUS7L, DLX6, H2AX, LOC100129648, COX11, GJA8, SEZ6L, GSTCD, NCKIPSD, CDX4, GAN, SLC11A2, VWA7, KXD1, TRAP1, PPCDC, PFKFB4, FH, PCDHA5, PCCB,
GRAP2, AURKA, VAPB, HMMR, MFAP3, GNRH2, AMHR2, SLC12A4, EEF1A1, DUSP21, BAG3, RECQL5, KIF20B, RPL27, AQR, RPL41, MRPL39, SCAPER, TPSD1, LPGAT1, CINP, NCAPH, PCBP3, PSMB2, LMX1B,
CDC23, CASZ1, TRD, CANT1, DLD, GUCA1B, ACADSB, CCNA2, DCLRE1B, PRAMEF10, HSD17B11, RRAGA, BUB1, RAB30, DLG5, TEX13B, NKX6-1, QTGAL, RPS12, B3GAT3, VDAC3, CD5, PCSK6, BIRC5, SCAND2P,
MDC1, ZNF592, THAP11, KLHL29, ELOVL6, RGR, H2BC11, FRS3, GABRR2, AGRP, POU4F2, EXTL3, NEURL1, GLP1R, KCTD2, AZGP1P1, CDC20, RPS6, GTPBP8, PCDHB1, ZNF221, IKZF4, SNX6, TLX1, RPLP1,
GDNF, OPRL1, NUP133, SOX2, IRS4, FOXN3-AS2, LYZL6, C2CD2L, CDK19, PCCA, NCAPH2, VPS28, KCNA10, TRAIP, SLC6A5, CCDC134, DGCR5, EMC9, ONECUT1, COPS6, CENPO, CCNB2, IL23A, NFRKB, KIF25,
EPB41L5, ID2B, TRMO, PAX7, CD320, NUDT18, MRPL19, ANGPT4, MTHFR, S100A5, KIF2C, NCR1, DMAC2L, ZKSCAN3, TBCD, TRIM66, CCNH, VSX1, BNIP1, PHEX, ZNF280B, MYH13, EXD3, TREX1, HEMK1,
TBC1D2B, ZCCHC4, KIAA0586, PBRM1, RMND5B, GP9, GLRX3, DRD2, NPRL2, APOL5, LOC440792, BLMH, TEX28, HROB, ATXN7L1, BRD8, MRPS11, ZIC4, CDC25B, GFRA3, NDUFAF1, KLK15, TDP1, TEDAR, MAPKAPK5-AS1,
ZFPL1, CENPM, THOC5, CLCN1, RPL7A, FSTL4, NT5M, FGF23, NTRK3, HFE, MLN, RAD51, CEACAM3, OGFOD2, PCBD1, ARHGEF12, KCNJ9, AURKB, TCP10L, ABCG4, BCAP29, SLC19A1, RPGRIP1, CEP152, HOXC5

Set: MAP4K3 knockdown 96h A375
